Set: Characterization Accessibility Alzheimer Ad GSE145907 1
Species: Mus musculus
Database: Enrichr library RNAseq Automatic GEO Signatures Mouse
Study: GSE145907
Set type: genes differentially expressed between conditions of a GEO RNA-seq study

Up-regulated or higher (250):
2810459M11Rik, 6820431F20Rik, Acat3, Adam19, Adamts4, Adamtsl4, Ago3, Ahsa2, Aif1, Aldh1l2, Amd-ps3, Amd2, Ankrd27, App, Arap1, Arhgap25, Arhgap26, Arhgap35, Arl14ep, Atf5, Atp8b1, B430203G13Rik, Baiap2l1, Btaf1, C1qa,
C4b, Cars1, Casp9, Cbr3, Ccdc190, Ccr6, Cd22, Cd300lf, Cd52, Cd68, Cdc42ep4, Cep97, Clec5a, Clec7a, Cmah, Cntn2, Cpsf4, Creb1, Csf3r, Cspp1, Cst7, Ctsd, Ctss, Ctsz, Cx3cr1,
Cxcl15, D130043K22Rik, Ddx17, Ddx3y, Dll4, Dmd, Dop1b, Drp2, Dynlt1b, Dynlt1c, Dynlt2a2, Eif2s3y, Eml1, Enpp6, Ephb2, Erbb3, Ermn, Etv6, Fa2h, Fam181b, Fcho1, Fchsd2, Fmn1, Fnbp1, Folh1,
Frmd8, Gab1, Gabra2, Galnt6, Gask1a, Gfap, Gjc2, Glt8d2, Gm13394, Gm14292, Gm14584, Gm15387, Gm15459, Gm19963, Gm20474, Gm21596, Gm2427, Gm28819, Gm44958, Gm6158, Gm6166, Gm7336, Gm7666, Gm8116, Gm8615,
Gm9531, Gm9726, Gmip, Gon4l, Gphr, Gpr26, Gpr84, Gusb, H2-T24, H3c14, Hapln4, Hbegf, Hccs, Hdac4, Hddc3, Hexa, Hexb, Hhip, Homer1, Hook3, Ifit1bl2, Inpp4a, Insc, Ints10, Irf8,
Itgax, Kcnk13, Kdm5d, Klf7, Kpna2rt, Lamr1-ps1, Laptm5, Lgr4, Lpar1, Lpl, Lrp4, Ltf, Ly9, Lyz2, Man2a1, Mdn1, Med1, Milr1, Mpeg1, Mrpl48-ps, Msl1, Myl1, Myo1f, Ncf2, Ndn,
Neo1, Nfya, Ngp, Nkd1, Nktr, Noct, Nop10, Nr1d1, Olfml1, P2ry13, P4ha3, Padi2, Pde4d, Phldb1, Pianp, Pik3c2b, Pik3cd, Pisd-ps2, Plcb2, Plekha4, Plekhb1, Plekhh1, Pou2f1, Ppm1k, Ppwd1,
Prex2, Prnp, Prr15, Prr18, Prune2, Psen1, Rab30, Rasgrp3, Rbm12b1, Rbpj-ps3, Rexo4, Rpl15-ps6, Rps3a2, Rps3a3, Rps7-ps3, Rsad1, Runx1t1, S100a8, S100a9, S1pr1, Sae1, Scg5, Sema3a, Sema4d, Sema6d,
Serac1, Sft2d1rt, Sh2d6, Slc14a1, Slc25a37, Slc38a6, Slc43a2, Smg1, Sox10, Spi1, Srek1, St3gal1, St8sia5, Stat2, Tcea1-ps1, Tcof1, Tcp11l1, Tgfb1, Tifab, Tjap1, Tlcd4, Tmem181a, Tmem181b-ps, Tmem278, Traf2,
Trem2, Trim34b, Trim36, Trim65, Trpv2, Tsen2, Tyrobp, Ugt8a, Unc5b, Usp48, Utp18, Uty, Vgll4, Wdfy1, Wipf2, Xndc1, Zbed6, Zbtb37, Zbtb40, Zdhhc9, Zfp329, Zfp932, Zfp950, Zmym6, Zswim4

Down-regulated or lower (249):
H2ac19, Aff1, Arhgap27, Rps7, Ahcyl2, Slc24a1, Sult1c2, Mrpl48, Tcn2, Slc12a4, Mapk4, Slc39a12, Steap2, Pglyrp1, Sc5d, Bag5, 4833420G17Rik, Mfsd2a, Castor1, H2ac18, Tmtc1, Kcnk1, Plac9, Gm10638, H2-DMb1,
Ooep, Cdr2, Pomgnt1, Reck, Cpq, Tmem98, Cab39l, Wnt3, Tc2n, B4galt4, Ddit4, Acacb, Gabrr2, Aldh7a1, Klf9, Gstm6, Cox7a2l, Abhd15, Pdzd2, Btg3, Bsg, Fxyd2, Crlf1, Mt2, Slc20a2,
Lrrc8a, Crb3, Cldn3, Cpt1a, Spsb1, Cmtm3, Lin7c, Serinc2, Gm2a, Cd59a, Sgms2, Emb, Etnppl, Cd63, Acad8, Cldn1, Gata2, Cd164, Sema3b, Elovl7, Stard13, Wnk4, Dpm1, Rps4l, Txnip,
Eif3m, Hspa8, Mrpl27, Nfkbia, Clns1a, Sgms1, Tor3a, Copz2, Fxyd1, Rsph9, Syt13, Ccl28, Rec8, Tbc1d9, Vamp8, Etfb, Perp, Fabp5, Slc7a10, Angptl4, Krt23, Vasn, Rrh, Fap, Slc12a2,
Mdfic, Lfng, Trim12a, Slc31a1, Zfp125, Plekhf1, Mt1, Nipal2, Epn3, Ackr4, Col9a3, Gadd45g, Apmap, Fbn1, Col17a1, Ino80c, Itgad, Hddc2, Lama5, Arrdc2, Myo7a, Pnpla2, Gapdh, Camkk1, Hacd2,
Ccdc141, Rnaset2b, Ndufb11, Pcolce2, Sult1c1, Pwwp4a, Rhbdl3, Hmgb1, Net1, Cltrn, Uba52, Phb1, Apoo, Spa17, Abhd2, Cdkn1a, Scube3, Spint2, Nqo1, Akr1e1, Slc19a1, Slc5a5, Gm5641, Tsc22d3, Tbcd,
Nt5dc1, Fzd4, RP23-354L15.1, Ndufc2, Rdh5, Rhou, Odc1, Ltbp3, Gprc5c, Rps3a1, Pltp, Gm4332, Hfe, Cox8b, Ramp2, Thrsp, Oca2, Rpl15, Polr1a, Ca14, Bcl2l1, Col4a3, Sdc4, Slc16a8, Ddx3x,
Smpdl3a, Atp11c, Lrp5, Lingo3, Entrep1, Atp5mc1, Tmem59l, Tma16, C1qtnf12, Frmpd1, Htra1, Hmgn2, mt-Nd5, Arl6ip1, Arhgef4, Tmem254, Sod3, Mpp7, Antxr1, Rbm8a, Klf15, Sfrp5, Coq7, Zfp185, Pigt,
Dgat2, Rgs9, Fmo2, Gpr55, Acaa2, Egln1, Slc37a2, Nme1, Klhdc7a, Apol7e, Lrrc58, Setdb2, Vcam1, Arsg, mt-Nd6, Rpl21, Bloc1s1, Crb2, Cdkn1c, Ulk4, Ada, Atp10a, Ezr, Naaa, Rsph3b,
Kirrel2, Mxd4, Lamp2, Sil1, Prcd, Fhad1, Slc4a2, Kif1c, Abca4, Bcam, Smim3, Sgk1, Wfikkn2, Slc25a33, Fuca1, Ccdc85a, Ptrh2, Polr3gl, Fkbp9, Cavin2, Gas6, Rps15a, Aldh2, Kpna2
